# AMBRA1

Organism: Homo sapiens
Source: CM4AI KOLF21J CRISPRi Gene Perturbation Atlas, Harmonizome

Up-regulated genes (240):
BRINP2, STEAP4, STK26, CNTNAP4, LCT, STK17B, SETSIP, ERVV-2, RGS11, TNFRSF1B, WDR6, C11orf91, DGCR6, TRMT61B, SLC2A7, PLAC8, BAHCC1, C11orf65, DYNLT5, SEPTIN12, CEP104, OR4M2, GSPT2, HAS1, PRSS21,
PRSS55, NPB, TEKTL1, WNT16, MED18, SLC28A3, SLC25A42, LILRB3, CCN6, CEBPB, DIO3, RSPO3, RPA4, TGM7, GRM2, CSAG3, ATG16L1, PTPN7, HLF, ARG1, SEMA6A, SNRPE, SOSTDC1, CTRC, GATA4,
MMP12, UROC1, OAZ3, MS4A14, PSMD1, IZUMO3, ANP32B, PKP3, SPINK1, COL24A1, PLCXD1, SLC36A2, PDE12, FCN1, CD22, CDCA2, C1orf105, CASS4, RPS27, SCNN1G, RXYLT1, H2BK1, BCKDK, PCDHA2, GLT8D1,
TMC3, RNASE1, IGSF11, CCDC80, SLC17A8, ATP2B3, ZNF441, MR1, ZNF324, PRAM1, GMNC, LRRC43, SLC16A3, STOX1, P2RY6, PIP, ACMSD, TBX3, ZNF835, INHBC, CACNG1, ANO6, ARFIP2, OBSCN, CFAP206,
PCBP2, PRSS22, FOXS1, SPDYE2B, SIDT1, C10orf67, GMFG, TRMT2A, ADAM20, FOXA2, TENM2, LKAAEAR1, SEMA3G, RPL4, PRPS1, OR1F1, RNF17, DGKE, CLEC6A, PITX3, TMIGD3, SC5D, LGALS12, SMIM39, CHRNB3,
KNTC1, IL36R, IQSEC3, FPR2, OR6J1, C1orf162, BTG4, TAL2, CINP, CD69, CCL27, OR52N2, MRPL33, RIBC1, CFTR, CXCL1, DUSP15, C3orf49, SLC25A34, RETNLB, KLHL1, TMEM200B, RTL5, FANCC, NHLRC4,
SAMD5, RSPH3, SLC6A1, SLITRK6, CLCA4, BRD4, BTBD16, FRMPD2, NTRK2, INSC, ZNF446, GYPB, SLC32A1, TPM4, COX8C, RPLP2, GJA3, HKDC1, PRSS35, OR2B2, OR9H1, MANBA, CABP7, ADAMTS16, DMXL1,
NWD2, PANO1, RNF24, FPR1, FOXL1, DECR1, KLHL35, GSDMA, MTTP, TP53, SERPINB7, SPMAP2L, SPATS1, TRIM38, ZNF93, SIRPB1, TTC36, NACA2, CHRDL2, VWF, TNFRSF21, PITX2, TSSK4, EPCIP, S100A14,
SLC7A11, HUS1B, CCL5, SCGB1D2, CASP6, H2BW2, INSRR, CLRN2, LAMP3, TCEA1, C11orf97, TM9SF2, SLC4A2, MINDY4B, CD300A, ZP1, PCDHGA7, SELL, DAND5, ZNF584, PADI4, KY, AHDC1, PASD1, NUTM1,
CTF1, PLEK2, JDP2, CREB3L1, LMBRD2, CD68, NXF3, DES, PAX3, REXO5, GPRASP3, GIPC2, COPS7B, ACOT1, FAM107B
